# GSE158834 12 V 9 PALMITIC ACID HUMAN

Organism: Homo sapiens
Source: Enrichr library RummaGEO DrugPerturbations 2025
Set type: genes differentially expressed after treatment with a drug or compound
Resource: https://rummageo.com/

Up-regulated or higher (1478):
AAK1, ABCB1, ABHD17B, ABI1, ABRAXAS2, ACAD11, ACSL1, ACVR1, ADAM17, ADAMTS1, ADM, ADNP2, ADO, AEBP2, AEN, AFTPH, AGAP9, AGFG1, AGO4, AGTPBP1, AHCTF1, AHI1, AIRIM, AJUBA, AK1,
AK9, AKAP17A, AKAP8L, AKIRIN1, AKIRIN2, AKNA, ALDH1L2, ALG11, ALG13, ALG2, ALG5, ALG9, ALKBH3, AMMECR1L, AMOTL2, ANAPC10, ANKHD1, ANKRA2, ANKRD1, ANKRD10, ANKRD11, ANKRD40, ANKRD49, ANXA3, AP1AR,
APBB1, ARC, ARCN1, ARF4, ARFGAP3, ARFGEF1, ARFGEF3, ARHGAP21, ARHGAP23, ARHGAP39, ARHGEF2, ARID4B, ARID5A, ARIH1, ARIH2, ARK2N, ARL13B, ARL5B, ARL6IP6, ARMCX3, ARMCX5, ARRDC3, ARRDC4, ASB7, ASDURF,
ASF1A, ASGR1, ASNS, ASPHD2, ATAD1, ATE1, ATF3, ATF4, ATF6, ATG13, ATOSA, ATP2A2, ATP6V0A1, ATP6V0A2, ATP8B2, ATXN2L, ATXN7, AUP1, AZIN2, B4GALT4, BAG3, BAHD1, BAIAP2L1, BARHL2, BBC3,
BBS7, BCAN, BCL10, BCL6, BEST1, BET1, BEX2, BFAR, BHLHA15, BHLHE40, BMAL1, BOD1L1, BRAF, BRD1, BRD2, BRD4, BRIP1, BRPF3, BRSK1, BTG1, BTG3, BTN2A1, BUB1, BUD31, C10orf88,
C11orf96, C19orf38, C1orf116, C2CD2L, C3orf38, C5orf34, C9orf152, C9orf85, CA13, CAB39L, CADM2, CALCB, CALCOCO2, CALR, CALU, CAMLG, CAMSAP1, CAMTA1, CANX, CARD16, CARS1, CASP3, CASP8, CBX4, CCAR1,
CCDC149, CCDC150, CCDC163, CCDC174, CCDC18, CCDC47, CCDC50, CCDC59, CCDC6, CCDC66, CCDC9, CCDC91, CCDC93, CCL20, CCN2, CCNB1IP1, CCNC, CCNI, CCNJ, CCNL1, CCP110, CCPG1, CCSER2, CD55, CDC25A,
CDC42EP1, CDC5L, CDC6, CDH10, CDH12, CDK2AP2, CDK5RAP2, CDK7, CDK8, CDKAL1, CDKN1B, CDKN2AIP, CDKN2D, CDPF1, CDR2, CDR2L, CDV3, CDYL, CEBPB, CEBPD, CEBPG, CECR2, CELSR3, CENPH, CENPL,
CENPN, CENPQ, CENPU, CEP104, CEP112, CEP120, CEP15, CEP295, CEP43, CEP57, CEP85L, CEP89, CEP95, CFAP73, CGGBP1, CGRRF1, CHAC1, CHD1, CHEK1, CHIC2, CHKA, CHMP1B, CHPF, CHPF2, CHSY1,
CIRSR, CITED2, CLASP2, CLCN3, CLHC1, CLINT1, CLIP1, CLIP4, CLK3, CLK4, CLPX, CMTR2, CMYA5, CNKSR3, CNOT10, CNOT4, CNST, CNTLN, CNTRL, COG3, COG5, COL12A1, COLEC11, COPA, COPB1,
COPB2, COPE, COPG1, COQ10B, CPEB2, CPEB3, CPEB4, CRBN, CRCP, CREB3L2, CREB3L4, CREB5, CREBBP, CREBRF, CRELD2, CREM, CRTC2, CRTC3, CSGALNACT2, CSNK1A1, CSNK1G1, CSNK2A2, CSPP1, CSRNP1, CSRNP2,
CTAGE8, CTBP2, CTDP1, CTNNAL1, CTNND2, CUL3, CWC22, CWC25, CXCL1, CXCL2, CXCL8, CXCR4, CYLD, CYP27B1, CYTH1, DARS1, DBF4B, DBR1, DCAF10, DCAF12, DCLK2, DCLRE1A, DCP1A, DCUN1D2, DCUN1D3,
DCUN1D5, DDIT3, DDIT4, DDX50, DDX56, DENND2A, DERL1, DESI2, DHRS2, DHX32, DIAPH3, DIMT1, DIS3, DLG1, DMTF1, DNAH14, DNAH17, DNAH6, DNAJB11, DNAJB4, DNAJB5, DNAJB9, DNAJC1, DNAJC10, DNAJC16,
DNAJC18, DNAJC2, DNAJC21, DNAJC3, DNPEP, DOCK3, DOK5, DONSON, DORIP1, DPAGT1, DPH5, DRAM2, DRC8, DSCAM, DTNA, DUSP12, DUSP14, DUSP16, DUSP5, DUSP6, DUSP8, DYM, DYNC1LI1, DYRK1A, E2F3,
E2F6, EBAG9, ECPAS, EDEM1, EFCAB7, EFHC1, EFL1, EGR1, EGR3, EIF1, EIF1B, EIF2A, EIF2AK3, EIF2S2, EIF3A, EIF3H, EIF3J, EIF4A2, EIF4EBP1, EIF4G3, EIF5, ELF4, ELOF1, ELOVL5, ELP2,
EMSY, ENKD1, EPC1, EPC2, EPHA2, EPM2AIP1, EPRS1, ERLEC1, ERN1, ERO1B, ERP44, ERRFI1, ESCO1, ESRP1, ETF1, ETV3, ETV4, ETV5, EXOC6B, EXOSC1, EXOSC8, EZH2, FAF1, FAF2, FAM111B,
FAM13B, FAM168B, FAM174B, FAM184A, FAM193A, FAM193B, FAM204A, FAM219A, FAM221A, FAM222A, FAM53C, FAM76B, FANCF, FBLL1, FBRS, FBXL17, FBXO16, FBXO17, FBXO30, FBXO34, FBXO38, FBXO42, FBXO5, FBXO8, FEM1B,
FEZF2, FGF21, FHIP2A, FICD, FIP1L1, FKBP14, FKBP2, FNBP1, FNBP4, FNDC3B, FNIP1, FNTA, FOS, FOSB, FOSL2, FOXD1, FOXI3, FRA10AC1, FRG1, FSD1L, FTSJ1, FUT1, FYCO1, FZD6, GAB2,
GABARAPL1, GABPB1, GABRR2, GADD45A, GADD45B, GADD45G, GALK2, GARRE1, GARS1, GATAD1, GATAD2B, GCC1, GCFC2, GCLC, GCLM, GCNA, GDF15, GDNF, GDPD1, GFI1, GFPT1, GGNBP2, GGPS1, GHITM, GINM1,
GK, GKAP1, GLIS3, GLRX, GLRX3, GLS2, GMNN, GMPPA, GMPPB, GMPS, GNA13, GNL1, GNL2, GNL3, GOLGA2, GOLGA4, GOLGA6L10, GOLGA8B, GOLGA8O, GOLGB1, GOLPH3, GOLPH3L, GOLT1A, GOPC, GORAB,
GORASP2, GPANK1, GPAT3, GPATCH1, GPATCH2, GPBP1, GPKOW, GPR107, GPR3, GPR75-ASB3, GPT2, GRAMD1A, GRB10, GRPEL2, GSPT1, GTF2IRD1, GTF3C3, GTPBP2, GZF1, H1-0, H1-2, H2AC19, H2BC11, H2BC15, H2BC21,
H2BC26, H4C15, HAPSTR1, HAUS1, HAX1, HBEGF, HBP1, HBS1L, HDAC5, HDLBP, HECA, HELQ, HERC4, HERPUD1, HERPUD2, HEXB, HEY1, HEY2, HID1, HIRIP3, HIVEP2, HM13, HMGXB3, HMMR, HMOX1,
HOMER1, HOOK2, HSF2, HSP90B1, HSPA13, HSPA14, HSPA5, HTRA2, HYLS1, HYOU1, IARS1, IBTK, ICA1, ID4, IDE, IER2, IER3, IER5L, IFFO2, IFNGR1, IFRD1, IFT20, IFT46, IFT56, IFT57,
IGBP1, IL17F, IL1RAP, IL6R, IMMP1L, INHBA, INHBE, INO80, INPP1, INTS12, INTS13, INTS15, INTS6, IP6K1, IQCB1, IQGAP3, IRF1, IRF2BP2, IRS2, IRX5, ISCA1, ISL2, ITCH, ITPRIP, ITSN2,
JADE1, JMJD1C, JMJD6, JMY, JPH3, JUN, JUND, KATNA1, KCMF1, KCNA1, KCNT2, KCTD13, KDM3A, KDM4C, KDM5B, KDM6A, KDM6B, KDM7A, KIF1A, KIF27, KIF5C, KIN, KIZ, KLF10, KLF11,
KLF4, KLF6, KLHL24, KMT5B, KPNA4, KRABD5, KRCC1, L1CAM, LARP1B, LARP4B, LARP6, LARS1, LATS1, LCA5, LEMD2, LETM2, LIN54, LIN9, LMAN1, LMO4, LOC102724023, LONP1, LRCH1, LRCH2, LRIF1,
LRP12, LRRC37B, LRRC49, LRRC59, LRRC8D, LRRFIP2, LSM14A, LSR, LTA, LTAP1, LTN1, LURAP1L, LYSMD3, LZTFL1, LZTS1, MACO1, MAF1, MAFF, MAFG, MAFK, MAGEH1, MAGT1, MAMLD1, MANF, MAP1LC3B,
MAP2K1, MAP2K5, MAP3K10, MAP3K14, MAP3K21, MAPK6, MAPK8IP1, MAPRE3, MARCHF5, MARCHF7, MASTL, MBD1, MBNL2, MCFD2, MCL1, MCMBP, MCTP2, MCTS1, MDGA2, MED10, MED19, MED26, MEF2A, MEF2D, MELK,
METTL4, METTL6, MEX3B, MEX3C, MEX3D, MFSD2A, MIA3, MIER3, MIS12, MLH1, MMADHC, MMGT1, MMP1, MOGAT2, MORC3, MORF4L2, MOSPD1, MPHOSPH10, MSANTD4, MSL2, MSTO1, MTBP, MTDH, MTFR1, MTHFD1L,
MTHFD2, MTIF2, MTM1, MTMR6, MTPAP, MTRF1L, MUS81, MXD1, MYDGF, MYEF2, MYO1D, N4BP1, N4BP2, N4BP2L2, NAMPT, NANS, NARS1, NBPF11, NBR1, NCAPG, NCOA4, NCOA7, NDC80, NDUFAF2, NEDD4L,
NEK1, NFATC2, NFE2L2, NFIL3, NFKB1, NFKB2, NFKBIA, NFKBIZ, NFX1, NFXL1, NGLY1, NGRN, NHS, NHSL1, NIBAN1, NIPAL2, NIPBL, NKAP, NLRP4, NMD3, NOCT, NOL7, NOL8, NOMO2, NOP58,
NPC1, NR1D2, NR4A1, NR4A2, NRBF2, NRIP1, NSMCE2, NSMCE3, NSRP1, NSUN6, NT5C2, NT5C3A, NUCB2, NUF2, NUP153, NUP42, NUP98, NXF1, OBI1, ODAD4, ODR4, OGT, OLIG2, OPTN, ORMDL1,
OSBP, OSBPL2, OSBPL6, OSER1, OSTC, OSTN, OTUD1, OTUD7A, OTUD7B, OVGP1, OXR1, P4HB, PABPC1, PAIP1, PAIP2, PAK1IP1, PALLD, PARD3, PAX5, PCDHB16, PCF11, PCGF6, PCK2, PCMTD1, PDCD10,
PDCD4, PDCD7, PDE4DIP, PDE7A, PDIA3, PDIA4, PDIA5, PDIA6, PDPK1, PDRG1, PDZD8, PEA15, PELI1, PELO, PER2, PEX13, PEX5L, PGM3, PHF13, PHF2, PHF20L1, PHF21A, PHF21B, PHYHIPL, PIBF1,
PICALM, PIGA, PIGBOS1, PIH1D1, PIK3C3, PIK3CA, PIP5K1A, PJA1, PJA2, PKP4, PLA2G4C, PLAA, PLCXD2, PLP2, PLPP5, PMAIP1, PNO1, PNPLA8, PNRC1, PNRC2, POC5, POGZ, POLG2, POLI, POLR1D,
POLR3C, PPFIA1, PPIB, PPIG, PPIL4, PPM1B, PPM1E, PPP1R10, PPP1R15A, PPP1R15B, PPP1R3F, PPP2CA, PPP2CB, PPP2R2C, PPP3CA, PPP4R3A, PPP4R3B, PPP6R3, PREB, PRG2, PRKRA, PRMT3, PRNP, PROSER1, PRPF38B,
PRR11, PRR14, PRSS16, PSAT1, PSMD14, PSMG1, PSMG2, PSPH, PTGES2, PTP4A1, PTPDC1, PTPN12, PTPN21, PTPN9, PTTG1IP, PTX3, PUM1, PVR, PXDC1, PYCR1, QRSL1, RAB1A, RAB32, RAB33B, RAB39B,
RAB3GAP1, RAB5A, RABGEF1, RABGGTB, RAD18, RAD50, RANBP9, RAP1GAP2, RAP1GDS1, RAP2A, RAPGEF2, RASEF, RASSF1, RB1CC1, RBAK-RBAKDN, RBBP6, RBBP8, RBM15, RBM18, RBM33, RBM39, RBM5, RCHY1, RCN1, RCOR3,
RDH14, RELB, REPS1, RFFL, RFWD3, RFX3, RGPD1, RGS16, RHEB, RHEBL1, RHOB, RHOQ, RHPN2, RIMS2, RIOK1, RIOK2, RIOK3, RIPK2, RLF, RLIM, RMC1, RNASEH2A, RNASEH2B, RND3, RNF103,
RNF113A, RNF122, RNF13, RNF141, RNF146, RNF149, RNF166, RNF19A, RNF19B, RNF24, RNF44, RNF6, RNMT, ROCK1, RP9, RPGR, RPL9, RPN1, RPP30, RPP38, RPS6KB1, RRAD, RRBP1, RRP12, RSL1D1,
RSL24D1, RSPH3, RSPRY1, RSRC2, RTCA, RTN4, RUNDC3B, RUNX1, RUSF1, RWDD1, RWDD2A, RYBP, SACK1G, SALL3, SANBR, SAR1B, SARS1, SBDS, SCAF4, SCAF8, SCAND3, SCAPER, SCLT1, SCN3B, SCRN1,
SDAD1, SDCBP2, SDCCAG8, SDE2, SDF2L1, SEC11C, SEC23B, SEC24A, SEC24B, SEC24C, SEC24D, SEC31A, SEC61A1, SEC61B, SEC63, SEL1L, SELENOK, SELENOS, SENP2, SENP6, SEPSECS, SERINC1, SERP1, SERPINB8, SERPINB9,
SERTAD1, SESN2, SETD2, SETD7, SFMBT1, SGCE, SGMS1, SGO1, SH2D3C, SH3BGRL, SH3GLB1, SH3KBP1, SHC2, SHCBP1, SHLD3, SHMT2, SHROOM2, SHTN1, SIAH1, SIAH2, SIK3, SIRT1, SKA1, SLC10A7, SLC12A4,
SLC19A1, SLC1A4, SLC25A23, SLC25A25, SLC25A32, SLC30A1, SLC30A6, SLC33A1, SLC35B1, SLC35G2, SLC38A1, SLC38A2, SLC38A9, SLC39A6, SLC39A7, SLC3A2, SLC6A9, SLC7A1, SLC7A11, SLC7A5, SLC9D1, SLFN11, SLK, SLTM, SLU7,
SMAD1, SMAD4, SMAP1, SMC3, SMC4, SMIM14, SMIM29, SMOX, SNAPC1, SND1, SNIP1, SNRK, SNX15, SNX4, SNX5, SNX9, SOCS4, SOCS5, SOCS6, SPAG1, SPAG9, SPATA17, SPCS2, SPICE1, SPIRE1,
SPMIP4, SPRED2, SPRY2, SPRY4, SPSB3, SPTY2D1, SQSTM1, SREK1, SRP19, SRP68, SRPRA, SRPRB, SSR1, SSR2, SSR3, SSR4, ST7L, STAT5B, STAU1, STC2, STK24, STK40, STT3A, STT3B, STX16,
STX3, STX5, STXBP3, STXBP5, SUCO, SULF1, SUPT20H, SUPT3H, SUPT7L, SUPV3L1, SURF4, SVIL, SYCP2L, SYF2, SYP, SYT12, SYVN1, TAB2, TAC1, TAF1D, TAF3, TAF4B, TAF7, TANK, TAPT1,
TARS1, TASOR2, TASP1, TATDN1, TAX1BP1, TBC1D12, TBC1D15, TBC1D23, TBC1D3L, TBC1D9, TBCK, TBL2, TBPL1, TCEA1, TCEAL9, TCF12, TCIM, TENT2, TENT4A, TERF2IP, TES, TFE3, TFG, TFPI2, TFPT,
TFRC, TGDS, TGFBR2, TGIF1, THAP12, THAP5, THAP9, THOC1, TIAL1, TIMM23B, TIMM9, TIPARP, TJAP1, TLCD5, TLK2, TLNRD1, TM9SF2, TM9SF3, TMBIM1, TMED2, TMED7-TICAM2, TMED9, TMEM161B, TMEM170A, TMEM198,
TMEM214, TMEM216, TMEM243, TMEM268, TMEM39A, TMEM43, TMEM68, TMEM87A, TMF1, TMX3, TNF, TNFAIP3, TNFRSF12A, TNFRSF9, TNNC1, TNPO1, TOM1L1, TOMM70, TOPBP1, TOPORS, TP53BP2, TPT1, TPX2, TRAM1, TRAPPC10,
TRIB3, TRIM23, TRIM26, TRIM36, TRIM39, TRIM4, TRIM5, TRIM67, TRPC1, TSC22D2, TSEN15, TSLP, TSTD2, TTC17, TTC21B, TUBB3, TUBE1, TUBGCP3, TUFT1, TULP3, TUT4, TVP23B, TVP23C-CDRT4, TXNDC11, TXNDC5,
TXNL1, TYW1B, TYW5, UAP1, UBA5, UBALD2, UBAP1, UBE2D2, UBE2D3, UBE2J1, UBE2Q1, UBE2R2, UBE3A, UBIAD1, UBXN4, UFL1, UFM1, UFSP2, UGDH, UGGT2, UHRF2, UIMC1, ULBP1, UNC50, UPP1,
USO1, USP1, USP21, USP25, USP3, USP42, USP47, USP53, USP6NL, USP8, UTP14A, UTP23, VEGFA, VEZF1, VGLL4, VHL, VLDLR, VMP1, VPS37B, VPS54, VRK2, VSIG2, WAC, WAPL, WARS1,
WASL, WBP4, WDR26, WDR45, WDR47, WEE1, WHAMM, WHR1, WIPI1, WNK4, WRN, WTAP, WTIP, XBP1, XPOT, XRN1, YARS1, YIPF2, YIPF5, YIPF6, YJU2B, YKT6, YME1L1, YPEL3, YPEL4,
YPEL5, YRDC, YTHDC1, YTHDF1, YY1AP1, ZBED3, ZBTB10, ZBTB2, ZBTB21, ZBTB43, ZBTB8A, ZC3H11A, ZC3H15, ZC3H6, ZC3H7A, ZC3H8, ZC4H2, ZCCHC12, ZCCHC7, ZCCHC8, ZDBF2, ZEB1, ZFAND1, ZFAND3, ZFAND5,
ZFAND6, ZFP36, ZFP36L2, ZFP69B, ZFP90, ZFP91, ZFR, ZFX, ZIK1, ZKSCAN2, ZKSCAN5, ZMYM5, ZMYND11, ZNF100, ZNF107, ZNF12, ZNF146, ZNF155, ZNF165, ZNF181, ZNF184, ZNF22, ZNF222, ZNF227, ZNF250,
ZNF254, ZNF263, ZNF266, ZNF267, ZNF273, ZNF274, ZNF275, ZNF28, ZNF280D, ZNF285, ZNF3, ZNF302, ZNF317, ZNF331, ZNF34, ZNF354A, ZNF367, ZNF391, ZNF398, ZNF41, ZNF410, ZNF416, ZNF420, ZNF429, ZNF43,
ZNF430, ZNF433, ZNF441, ZNF451, ZNF461, ZNF473, ZNF501, ZNF510, ZNF518B, ZNF529, ZNF550, ZNF567, ZNF568, ZNF569, ZNF581, ZNF585A, ZNF595, ZNF614, ZNF622, ZNF627, ZNF639, ZNF654, ZNF655, ZNF671, ZNF674,
ZNF697, ZNF700, ZNF711, ZNF721, ZNF761, ZNF768, ZNF777, ZNF79, ZNF800, ZNF829, ZNF85, ZNF888, ZNF91, ZNF92, ZNF93, ZNG1E, ZRANB1, ZSCAN16, ZSCAN29, ZSCAN9, ZSWIM4, ZSWIM6, ZSWIM8, ZUP1, ZWILCH,
ZXDC, ZYX, ZZZ3

Down-regulated or lower (1111):
ABAT, ABCD3, ABHD14B, ABR, ABTB3, ACACA, ACADS, ACADSB, ACD, ACLY, ACOD1, ACOT2, ACTN1, ACTR5, ADAM11, ADAM23, ADAMTS15, ADAMTS5, ADAR, ADARB1, ADD3, ADGRA2, ADGRL2, ADH5, ADIPOR2,
ADSS1, ADSS2, AFF2, AGO1, AGPAT5, AGRN, AHNAK2, AIF1L, AKAP1, AKAP12, AKAP5, AKT1, AKT2, ALDH1A1, ALDH1A2, ALDH1A3, ALDH1B1, ALDH3A2, ALDH5A1, ALDH6A1, ALDH9A1, ALG6, ALKBH5, ALX4, AMDHD2,
AMOT, ANKFY1, ANKRD52, ANP32A, APEX1, APOBEC3C, APOBEC3F, AREG, AREL1, ARF3, ARHGAP19, ARHGEF25, ARHGEF26, ARID5B, ARL6IP5, ARLN, ARMCX2, ARRB2, ASAH1, ASB13, ASIC1, ATP5IF1, ATP5MC1, ATP5MC3, ATP5MJ,
ATP6V1B2, ATP9A, ATPAF1, ATXN7L3B, B4GALNT3, BACC1, BACE2, BAHCC1, BCAM, BCCIP, BCKDHB, BCL9, BCOR, BID, BLCAP, BLTP2, BMAL2, BMF, BMP1, BMP2, BMP3, BMP4, BMP6, BNIP3L, BRD9,
BRI3BP, BTN3A1, BTN3A2, C12orf43, C1D, C1QBP, C2CD5, CA12, CA2, CADM1, CALM1, CAMK1D, CAMKK1, CAMKK2, CAND1, CAPN1, CARS2, CAV1, CBX2, CBX5, CBX6, CCAR2, CCDC134, CCDC25, CCDC3,
CCDC8, CCDC85C, CCND1, CD46, CD59, CD99, CDH11, CDH15, CDH19, CDH24, CDK2, CDK2AP1, CDKN2C, CDON, CELF2, CELSR1, CELSR2, CENPV, CERCAM, CERK, CGN, CHD1L, CHD3, CHD8, CHDH,
CHML, CHMP7, CHODL, CHST11, CHST3, CHURC1, CIPC, CISD3, CLN6, CLN8, CLSPN, CNNM1, CNOT7, CNPY2, CNTN1, CNTN4, CNTNAP2, COCH, COL14A1, COL18A1, COL21A1, COL23A1, COL2A1, COL4A1, COL4A2,
COL5A1, COL6A1, COL6A2, COL9A2, COLGALT1, COMMD9, COPG2, COPS7A, CORO1C, COX15, COX16, COX20, COXFA4, CPNE7, CROT, CRYZ, CS, CSDE1, CSE1L, CTC1, CTNNB1, CTSA, CTSB, CTSC, CTTNBP2,
CXCL12, CXCL16, CYB5A, CYB5D1, CYB5R3, CYB5R5, CYBA, DAG1, DARS2, DAZAP2, DCAF7, DCAF8, DCTN5, DCTN6, DDAH1, DDIT4L, DDR2, DDTL, DDX24, DDX42, DDX47, DESI2, DGCR2, DGCR8, DGLUCY,
DHCR24, DHCR7, DHFR, DHRS11, DHRS3, DHX33, DHX9, DIXDC1, DLAT, DLC1, DLST, DLX1, DLX5, DMAP1, DMD, DMTN, DNAJB1, DNAJC14, DNAJC8, DNASE1L1, DNM1L, DOCK1, DOCK4, DOCK5, DPP3,
DPY19L3, DPYSL2, DPYSL3, DPYSL5, DRG2, DTD1, DTD2, DUSP19, EARS2, EBF2, EBPL, ECI2, EDNRA, EEF2K, EFEMP1, EFHD2, EFNB1, EFNB3, EGFLAM, EGLN3, EHMT2, EI24, EIF2B1, EIF2S3, EIF4EBP2,
EIF5AL1, ELAC2, ELOVL6, EME2, ENGASE, ENPEP, ENPP2, ENTPD4, ENTPD5, ENTREP3, EPAS1, EPB41L1, EPB41L2, EPHA4, EPHA7, ERAP2, ERG28, ERGIC1, ERI1, ERLIN2, ERMAP, ERVMER34-1, ESRP2, EVL, EXTL3,
F2R, FAABTP, FAAP100, FABP5, FADS2, FAM120B, FAM20B, FAM217B, FAM219B, FAM234B, FANCD2, FAR2, FASN, FBLN1, FBLN5, FDFT1, FECH, FGD6, FGF13, FGFBP1, FGFR2, FGFR3, FKBP10, FKBP3, FLRT2,
FLRT3, FN1, FNDC10, FOLH1, FOXA1, FOXRED2, FSTL1, FUCA1, FXYD6-FXYD2, FZD4, FZR1, G3BP1, GAA, GABRB3, GALC, GALNT10, GALNT11, GALNT14, GALNT2, GALP, GATC, GATD1, GCN1, GCNT1, GCSH,
GDF11, GEMIN4, GEMIN5, GFRA1, GLB1L2, GLCE, GLDC, GLI2, GLMP, GLOD4, GM2A, GNG11, GNG4, GNPDA1, GNPTAB, GNS, GPAM, GPC3, GPC4, GPD1L, GPR176, GPRC5B, GPRIN3, GPX3, GRAMD4,
GRIA3, GSTK1, GSTP1, GTF2I, GTSE1, GUCD1, GUCY1A1, GYS1, H2AZ2, HACD3, HDAC1, HDGF, HDHD5, HIBADH, HIBCH, HIRA, HLA-DRB1, HMGA2, HMGCR, HMGN2, HMGN3, HNRNPA1L2, HNRNPA3, HNRNPU, HOXA1,
HOXA10, HOXA13, HOXA3, HOXA4, HOXA5, HOXA6, HOXA9, HOXB13, HOXB3, HOXB5, HOXB6, HOXB8, HOXC11, HOXC12, HOXC13, HOXC4, HOXC6, HOXC9, HOXD10, HOXD11, HOXD9, HS2ST1, HS3ST3B1, HSBP1, HSDL1,
HSP90AA1, HSPA1A, HSPA1B, HSPA1L, HSPA8, HSPB1, IARS2, ICMT, ID3, IDH1, IDI1, IFI16, IFI44, IFIT1, IFITM2, IFT172, IFT70A, IGDCC3, IGFBP5, IGFBPL1, IGFLR1, IGSF3, IL17RB, INSIG1, INTS1,
IPO4, IPO8, IPO9, IQGAP2, IRS4, ISL1, ITGA2, ITGA4, ITGA8, ITGB1, IVD, JCAD, JKAMP, JPT2, JRK, KANK2, KAT2A, KBTBD11, KBTBD6, KCNAB3, KCND2, KCNJ8, KCNK2, KCNQ2, KIAA0930,
KIF1C, KIF26B, KIF5A, KIT, KLHL12, KLHL14, KLHL17, KNOP1, KREMEN1, LAMA4, LAMA5, LAMB1, LAMC1, LANCL1, LAPTM4B, LARP1, LAYN, LDHB, LDHD, LDLR, LGALS3BP, LGI2, LGR4, LGR5, LIMCH1,
LIX1L, LLGL1, LLPH, LMF2, LMNB1, LONRF1, LOX, LOXL2, LPCAT1, LPCAT3, LPCAT4, LRATD2, LRIG3, LRP2, LRRC3, LRRC41, LRRC45, LRRN1, LRRTM4, LSAMP, LTA4H, LTBP1, LTBP3, LYPD1, LYSMD4,
MAF, MAGED1, MAML2, MANEAL, MAOA, MAP2K4, MAP2K6, MAP3K5, MAP3K6, MAPK1, MAPK12, MAPK4, MARCKS, MARCKSL1, MARVELD1, MAT2A, MBOAT1, MBOAT2, MCCC2, MCM4, MDGA1, MECR, MED11, MED14, MED24,
MED28, MED9, MEIS1, MEOX1, METAP1, METTL13, METTL16, MGAT4B, MGST1, MIMS2, MINK1, MMAB, MMP16, MN1, MNMIP1, MOV10, MPDU1, MPP2, MPRIP, MRI1, MRPL30, MSH6, MSMO1, MSN, MTA1,
MTARC1, MTHFD1, MTHFR, MTURN, MTUS1, MVK, MXRA7, MYBBP1A, MYCBP, MYD88, MYH10, MYLK, MYO10, MYO1E, MYOM2, NAA40, NAGA, NAGPA, NALCN, NAPEPLD, NBEAL2, NCAPD2, NCBP3, NCDN, NCOA3,
NDRG2, NDUFS2, NEFL, NEFM, NEIL2, NELL2, NF2, NFE2L3, NFS1, NFYA, NID1, NID2, NIN, NIPSNAP1, NIPSNAP2, NISCH, NKD1, NLN, NME4, NNT, NOL12, NPTX1, NR2F1, NR2F2, NRDE2,
NREP, NRP1, NRXN3, NSMF, NSUN2, NT5C1A, NT5DC2, NTN1, NTPCR, NUCKS1, NUDT16, NUDT3, NUDT8, NUP188, NUP205, NUP210, NXN, NXPH4, NYNRIN, OBSCN, OGDH, OSBPL7, OTUB2, OTULINL, OXCT1,
PABIR2, PABPC4, PACS2, PADI2, PAFAH1B1, PAG1, PAICS, PALD1, PALS1, PANX2, PAPLN, PAPSS2, PAQR5, PAQR8, PARP1, PAX9, PBX1, PCDH17, PCDH7, PCDHGC3, PCDHGC5, PCNX3, PCNX4, PCOLCE2, PCSK6,
PCYOX1, PCYOX1L, PCYT2, PEG10, PEX19, PEX26, PFAS, PFKFB2, PFKM, PFN2, PGAP3, PGPEP1, PGRMC1, PHKA2, PIAS3, PIGM, PIGW, PIK3C2B, PIK3R2, PIMREG, PIP4K2B, PIP4K2C, PIR, PITPNA, PKIA,
PKM, PKNOX1, PKP2, PLBD2, PLCB2, PLCG2, PLCXD1, PLPP3, PLS3, PLSCR3, PLXNA2, PNN, PNPLA3, PODXL, PODXL2, POLE, POLE2, POLR1A, POLR1G, POLR2A, POLR3B, POLR3D, POLR3H, PON2, POU3F2,
POU3F3, POU4F1, PPARGC1B, PPIL2, PPM1F, PPM1H, PPP1CC, PPP1R14C, PPP1R3B, PPP2R1B, PPP6R2, PPT1, PRAME, PRDX1, PRDX3, PRDX5, PRKCH, PRMT6, PROK2, PROS1, PRPF38A, PRPF8, PRR14L, PRR22, PRSS12,
PRXL2A, PRXL2B, PSD3, PSMC1, PSMD5, PSPC1, PTCHD1, PTGER2, PTGES2, PTGES3, PTGFRN, PTGR3, PTK7, PTMA, PTMS, PTPRF, PTPRU, PTPRZ1, PXMP2, PYDC1, PYGL, RAB15, RAB31, RAB3B, RAB5B,
RABEP1, RABL2B, RABL6, RAI14, RAMP2, RARB, RASL10B, RASSF3, RBBP4, RBBP9, RBFOX2, RBM12, RBM14-RBM4, RBM19, RBM23, RBM25, RCAN3, RCCD1, RDH13, RECQL5, REEP2, RFLNB, RFTN1, RFX6, RGMA,
RHOT2, RIMBP3B, RIN3, RND2, RNF157, RNF31, RNF43, RNFT2, RNPC3, ROBO1, ROBO2, RPH3AL, RSPO2, RTF1, RTL10, RTL6, RTN1, RUNX1T1, S100A10, S1PR1, SACK1B, SACK1H, SALL2, SAMD11, SAMD5,
SART3, SCARA3, SCARB1, SCARF2, SCD, SCIN, SCO1, SCUBE1, SDC2, SDC3, SDHC, SELENBP1, SELENOW, SEMA3A, SEMA3D, SEMA6A, SENP3, SEPTIN11, SEPTIN6, SEPTIN8, SEPTIN9, SERTAD4, SERTM1, SESN1, SESN3,
SFPQ, SFRP1, SFT2D2, SFXN2, SGCD, SGSM2, SH2D4A, SH2D5, SH3BGRL, SHISA2, SHMT1, SHPK, SIAE, SIX1, SIX4, SKAP2, SKIDA1, SLC10A4, SLC12A7, SLC12A9, SLC13A4, SLC16A10, SLC16A13, SLC16A14, SLC16A9,
SLC19A1, SLC1A1, SLC25A1, SLC25A10, SLC25A11, SLC25A15, SLC25A23, SLC25A3, SLC25A35, SLC25A37, SLC27A3, SLC29A1, SLC29A2, SLC2A4RG, SLC35B2, SLC35B4, SLC35G1, SLC37A4, SLC38A7, SLC39A10, SLC40A1, SLC43A2, SLC47A1, SLC4A11, SLC5A3,
SLC68A1, SLC6A6, SLC6A8, SLC7A2, SLC8B1, SMAD6, SMARCD1, SMC1A, SMIM10L2B, SMOC1, SMUG1, SMYD2, SMYD4, SNN, SNRNP25, SNX22, SNX27, SNX7, SOAT1, SORBS2, SORBS3, SORD, SORL1, SOX11, SOX5,
SOX9, SPARC, SPATA13, SPATA31H1, SPON1, SPRING1, SPRYD4, SPTBN2, SPTLC2, SQLE, SREBF1, SRRD, SRRM1, SRSF2, SRSF5, SRSF6, SSBP3, ST3GAL1, ST8SIA2, STAT2, STEAP1, STEAP3, STK11IP, STMN3, STXBP6,
SUCLG2, SUFU, SULF2, SULT1A1, SULT4A1, SUOX, SUPT16H, SV2A, SYBU, SYCP2, SYDE1, SYNDIG1, SYNJ2BP, TARBP1, TARS2, TDG, TDP1, TEDC2, TELO2, TENM3, TENM4, TERT, TFDP1, TGFBR3, TGM1,
THNSL1, THRA, THTPA, TIGAR, TIMELESS, TIMP2, TKFC, TLE2, TLE3, TLE5, TM7SF2, TM7SF3, TMCO6, TMEM106C, TMEM120B, TMEM132E, TMEM164, TMEM179, TMEM237, TMEM256, TMEM97, TMSB4X, TMT1A, TMTC1, TNFAIP8,
TNFRSF10B, TNFRSF11A, TNFRSF19, TNIK, TNRC18, TOMM20, TOMM22, TOP2A, TPCN2, TPM1, TRABD2B, TRERF1, TRHDE, TRIB2, TRIM14, TRIM25, TRIM45, TRIM58, TRIP13, TRMT2A, TRMU, TRPV1, TRUB2, TSC22D3, TSFM,
TSLIG3A, TSPAN2, TSPO, TSR1, TSTD1, TTC19, TTC38, TTF2, TTLL12, TTYH2, TUB, TUBB, TUSC3, TWIST2, TXNRD3, UBAP2L, UBE2G1, UBE2L3, UBE2N, UBE2V1, UBE3B, UBR7, UBTF, UCP2, UHRF1,
UNC5C, UNC5D, UNG, UNKL, USB1, USP46, UTP20, UXT, VAMP1, VASH1, VASH2, VCAN, VDAC3, VPS33A, VPS41, VPS53, VTI1B, WASHC5, WDR81, WDR91, WLS, WNT16, WNT5A, WSB2, WSCD1,
XPO7, XPR1, XRCC5, XRCC6, XYLT1, XYLT2, YARS2, YLPM1, YWHAE, YWHAH, ZBTB12, ZBTB45, ZBTB8B, ZC3H7B, ZC3HAV1, ZFP14, ZFYVE21, ZMYM3, ZNF141, ZNF286A, ZNF287, ZNF326, ZNF354C, ZNF395, ZNF503,
ZNF512, ZNF512B, ZNF532, ZNF551, ZNF589, ZNF599, ZNF608, ZNF618, ZNF692, ZNF704, ZNF772

Study: GSE158834
